Gene list: Acetazolamide-250 mg/kg in Corn Oil-Rat-Kidney-1d
Species: Rattus norvegicus
Database: Enrichr library DrugMatrix
Set type: genes differentially expressed in rat or human cells and tissues after a compound
Resource: https://ntp.niehs.nih.gov/drugmatrix/

Up-regulated or higher (319):
Atp5mc2, Vmp1, Lypla2, Gclm, Krt7, Uqcrc2, Shmt2, Sert1, Rnls, Rbm39, Pfdn1, Lyz2, Clk4, Tsc22d4, C1h11orf58, Eif4e, Sar1b, Ppargc1a, Paics, Guk1, Psme2, Rps11, Cstb, Prp2, Trpm7,
Atp5f1d, Chd8, Kcnt1, Psme1, Nit2, Ncbp1, Pxmp2, Apcs, Smim7, Hadh, Hsd17b10, Pkd2, Cxcl16, Mrps30, Cox5a, Hand1, Usp5, Inmt, Rpl29, Tprkb, Vps51, Commd6, Ywhah, Atp5mc3, Mrps23,
Psmb4, Fmc1, Smad5, Ndufa5, Pabir1, Sod1, Cdv3l1, Emb, Ndufa3, Prpsap2, Aif1, Dst, Slc25a45, Anxa1, Slain2, Vegfa, Polr2g, Mcrip2, Slc13a2, Rbp1, Rpp14, Hnmt, Rpl32, Dyrk2, Rps19,
Spag9, Suclg1, Dnaja2, Ankrd13c, Tmem147, Kifc1, Bsg, Amfr, Rpl39, Ndufb8, Fastkd2, Pfdn5, Wdr36, Tle5, Nop10, Foxa3, Gsr, Araf, Hddc3, Fxyd2, Akr7a3, Ndufs7, Apoc1, Cdo1, Srsf11,
Ghdc, Rab11a, Ndufb5, Ivns1abp, Cbr4, Mgst1, Tent4b, Fhl1, Lsm5, Adra1b, Erlin1, Atp5f1c, Dcxr, Kcna2, Ubxn6, Mgat3, Snrnp27, Tagln, Cdc42, Mcee, Ndufb11, Tpd52l2, Anapc2, St3gal6, Inhbe,
Mtss1, Zfp36l1, Zfp469, Hacl1, Ccl6, Adora3, Smim8, Glod5, Septin4, Tbce, Zc3h15-ps3, Pgap6, Slc35b2, Swi5, Nprl2, Uqcc2, Mrps35, Tmlhe, Ndufb10, UGT1A6, Eef1b2, Tbca, Usp2, Tmem50a, Hspa8,
Cdk5, Atp6v1f, Kmt2b, Timm8a1, Cdkn2c, Psma6, Nme2, Apoo, Rarres2, Mrps5, C18h18orf32, Pcsk7, RGD1565157, Tollip, Taf4, Eif4e2, Cxcl9, Ctsd, Popdc2, Grpel1, Mrpl41, Mlycd, RT1-DMb, Mif, Arpc1a,
Pmp22, Npc2, Gnpnat1, Chd1l, Ppa1, Gchfr, Pbld1, Cox7b, Adora1, Ephx1, Hspe1, Ubl3, Septin2, Rida, Baz1b, Mrps25, Cib1, Hp, Atp6v0b, Comt, Hif1a, Idi1, Ddit4l, Faap24, Rps5,
Ftcd, Baat, Cav1, Gc, Chst10, Gadd45a, Hibadh, Lage3, Rexo2, Tfam, Arf4, Chchd3, Skic8, Mrpl53, Pdcd6, Crmp1, Mterf4, Rnf128, Eif3h, Lactb2, Ppp1r36, Calm2, Mrpl21, Pecr, Cd74,
Pccb, Pcmtd2, Grpel2, Arl6ip5, Rnasek, Dynll1, Cyb5b, Hprt1, Slc25a25, Hmgb1, Ran, Fars2, Cryab, Ndufv2, Acsl4, S100a4, Lias, Kti12, Tagln2, Pum2, Naxe, Spp1, Snx3, Rai14, Mrps33,
Nxt1, Ppp2cb, Gnmt, Ppp1cb, Tmem208, Lrpprc, Anxa5, Mrpl9, Clybl, Nptxr, Tmem150a, Capn15, Slc7a12, Ciao2a, S100a1, G0s2, Rps10, Higd2a, Hmgb2, Rpl6, Washc3, Sec23b, Tsc22d1, Cog4, Stmn1,
Wfdc2, Timm10, Tacr1, Atp5pb, LOC103690178, Nlgn2, Mrfap1, RGD1564906, Atp5mc1, Psmb7, Pck1, Ssna1, Mpc1, Pts, Sap18, Rnaset2, Cd63, Smc3, Clcn1, Mccc1, Rpsa, Psma5, Hmga2, Uxt, Cox7a2l,
Ibsp, Ggh, Plaat3, Ren, Tmbim6, Selenof, Plin3, Rps15, Odc1, Arfgef1, Paxx, Pgam1, Id2, Ctsl, Vdac2, Acsl1, Trir, Sult1c2a, Atp5f1a

Down-regulated or lower (281):
Aadat, Abcb10, Abhd14a, Abhd14b, Abhd17c, Acaa1b, Acaa2, Acadl, Acadm, Acss2, Acta2, Acy1, Acyp1, Adss2, Agxt2, Akr1a1, Aldh6a1, Ankrd10, Anpep, Ap2m1, Atp1b1, Atp5mf, Atp6ap2, Atp6v0e2, Atp6v1a,
Atp6v1h, Bcas2, Bckdhb, Bex3, Bkgd, Bri3, Btbd2, Btf3, C13h1orf115, C5h1orf210, Calb1, Calml4, Camk2n1, Cdc50a, Cela1, Ces1c, Churc1, Cisd1, Cisd3, Clp1, Cndp1, Cnn3, Cnot9, Col4a5, Copb2,
Coprs, Cops9, Copz1, Cotl1, Crtap, Cryz, Csde1, Ctdsp1, Cth, Ctsh, Cul3, Cx3cl1, Cxcl12, Cxxc5, Cyb5a, Cycs, Cyp2e1, Dao, Ddc, Ddx6, Defb1, Degs1, Dio1, Dmac1, Dnpep,
Dnttip2, Dpp4, Dpp7, Dram2, Dus1l, Dusp7, Ece1, Echdc2, Egf, Ehd1, Eif3g, Eif4g2, Eif5, Enpep, Epcam, Ephx2, Eps8, Esd, Ezr, Fam120a, Fbh1, Fbp1, Fbxw5, Fcf1, Fibp,
Fmo1, Folr1, Fth1, G6pc1, Galnt11, Gatad1, Gatm, Gclc, Gk, Glmp, Glul, Golga7, Gpx3, Grhpr, Gsta2, Gsta3, Gstt3, Gucy1b2, H1f0, Haao, Hadhb, Hao2, Hbp1, HIAT1, Hnrnpk,
Hnrnpm, Hsbp1, Igfbp5, Igsf11, Immt, Ip6k1, Itm2c, Kgd4, Kiaa1191, Pnp, Lamp1, Lamtor1, Lamtor2, Laptm4b, Ldha, Ldhb, LOC685548, Lrp2, Macrod1, Manbal, Map4k3, Mbd3, Mdh2, Med25, Mpp1,
Mpst, Mrpl15, Mrpl16, Mrpl28, Mrps7, Msrb1, Mtch2, Mtmr11, Ndfip1, Ndrg1, Nedd4, Cbfb, Nherf1, Nit1, Nnt, Nrep, Nudt16l1, Nudt7, Otud4, Pacc1, Pah, Palm2akap2, Park7, Pdcd6ip, Pdzd11,
Pgrmc1, Phb2, Picalm, Pkig, Plac8, Plpp5, Pmpca, Pon2, Prdx2, Prelid1, Prkra, Prodh2, Prph, Psmd2, Psmd4, Psph, Pttg1ip, Puf60, Pyroxd2, Rab11b, Rab11fip5, Rab29, Rbm8a, Rin2, Rnf7,
Rnpep, Rnps1, Rpl10, Rpl12, Rpl21, Rps17, Rps3a, Rps6, Rtl8a, Sae1, Sccpdh, Scnm1, Sdcbp, Sdhd, Selenop, Sephs1, Sephs2, Serp1, Sesn1, Sf3b2, Sft2d1, Sgta, Skap2, Slc19a1, Slc22a1,
Slc22a12, Slc22a18, Slc22a2, Slc25a30, Slc25a4, Slc2a5, Slc37a4, Slc39a8, Slc3a1, Slc48a1, Slc4a4, Slc6a18, Slc6a8, Slc7a7, Smpd1, Snapin, Snx5, Sostdc1, Sparc, Spp2, Sptbn1, Sumo3, Sypl1, Tcp1, Tff3,
Tgm2, Thada, Thnsl2, Tln1, Tmed10, Tmed2, Tmem205, Tmem252, Tmem256, Tns1, Tpcn1, Tprg1l, Trnt1, Tsen34, Tst, Tuba1b, Tubb4b, Txn1, Txnip, Ube2l3, Ube2r2, Umod, Uso1, Vdac3, Vim,
Vps11, Vps29, Wdfy1, Wdr12, Xylb, Zc3h7b
